Silenced gene: ENTPD4
Species: Homo sapiens
Database: CM4AI KOLF21J CRISPRi Gene Perturbation Atlas, Harmonizome

Up-regulated genes (233):
IL22RA1, CTNS, VSX1, SMIM31, NXNL1, RPS4X, PRG4, SLITRK1, CTDSPL2, SYT4, ACHE, ARL14EPL, SLC10A5, RHBDL2, CIBAR2, ASB9, MS4A4A, GSTT2B, ZNF331, SPRR2F, NOTCH2NLC, GATA6, CMPK2, GIMAP4, VIPR1,
MAK, GH1, NWD1, PKDREJ, CRIPTO, PSG3, TBC1D3B, GPN1, ZFYVE16, SMARCA1, HPGDS, VHLL, TSGA13, FBXO40, NGDN, CCNI2, SERPIND1, SMIM43, UCP1, LBX2, FNTB, SOHLH1, LIN37, MICAL2, DYDC2,
DAND5, KIAA0825, APOL6, PDCD1, RAPSN, MYOM3, WFDC10A, FRG2C, ATF7IP2, TMEM89, GPR101, FABP12, KIAA0513, S100B, MB21D2, PSMA8, LARGE2, C11orf91, TAS2R19, BARX2, FAAP20, SLIT1, MANBA, TDRD9, GBP4,
NPAS4, MRGPRF, MAPK15, OLAH, TNFSF10, SCNN1A, PKP2, PCDHA1, SUN3, ASCL2, TMEM150B, CLEC2A, SLC6A20, MYOZ2, SBSN, NME2, CEACAM20, CTRC, CBY2, NAP1L3, COG7, PHF24, PCDHGB5, LRRC71, CCL15,
C4orf17, P2RY13, IGFL3, CYP2W1, CDK5R2, FOXR1, SRD5A2, MYL4, TMEM35B, NEUROD1, SPMIP3, ENPP6, CYBB, IQCF3, APOBEC1, TGFB1, CAPNS2, ELOVL3, SELL, UQCRHL, OR4D9, ITGA6, ABCD2, AMY1A, EXTL1,
EDDM3A, PODNL1, HAO1, OSR1, TAPBPL, TTC16, TSSK1B, NR5A1, MEIG1, TMEM235, TCF21, ACKR5, RPL27A, FAM25G, AVP, PATE2, MS4A13, TRIM24, LY6S, CFAP20DC, RSPH14, CNR2, GPD1, C2orf66, UPK1A,
SLC35G5, NPIPA6, TAS1R1, CYP2E1, STRIP2, GJA3, SDSL, GLO1, OR1B1, TRPM5, FOXRED2, SPDEF, NPIPB5, GARIN4, HRG, PRF1, APOH, FGF12, ANKRA2, LRRC74A, CCM2, SACK1A, MINDY4B, KCNA1, OR56B1,
TUBB8, ACTR3C, ANGPTL3, LRRTM4, SLC26A2, TMEM272, ESX1, GAGE10, KIF19, TNFRSF6B, SRGN, OR8D4, RHOJ, RS1, NLRP6, SLC16A12, OSGIN1, EZHIP, SRPX2, OR51I2, ZAN, CACNA1S, OSTN, ACVRL1, TBC1D28,
ATP6V0D2, TMPRSS13, C17orf113, TBX1, TREX2, R3HDML, COX4I2, KRT23, NMUR1, IGDCC4, TAS2R1, ZNF593, PIPOX, NTAN1, NOC3L, NUTM2A, SLC12A6, TDO2, ADRA1B, NECTIN4, LSM2, L3MBTL3, DUSP13B, GRIN3A, SYNGR4,
OR6B3, CRYGB, GRXCR2, TRPC7, PROZ, CLCA1, YJEFN3, MYO1A
